Organism: Homo sapiens
Source: Harmonizome dataset LINCS L1000 CMAP Chemical Perturbation Consensus Signatures
Set type: small molecule perturbation
Association: gene-small molecule associations by differential expression of gene following small molecule perturbation
Measurement: gene expression by L1000 assay

Increased expression (3):
CDKN1A, DDB2, SESN1

Decreased expression (1):
PLK1

Gene list: TAS-103
